Organism: Homo sapiens
Source: Enrichr library LINCS L1000 Chem Pert Consensus Sigs
Set type: genes differentially expressed after treatment with a drug or compound
Resource: https://maayanlab.cloud/sigcom-lincs/#/Download

Up-regulated or higher (248):
ABHD6, ACAA2, ACSL1, ADGRE5, ADH5, ADM, ADRB2, AGL, AHNAK2, AKAP12, AKR1C1, AKR1C2, AKR1C3, AKT3, ALDH1A3, ALOX5AP, ANP32E, ANXA1, ANXA4, ANXA9, APOBEC3B, ARAP3, ARHGEF2, ARNT2, ASPH,
ATF4, AURKB, AXIN1, BAHCC1, BEX1, CA12, CA2, CALML3, CCL2, CCL20, CCL4, CCNA1, CCND1, CD1D, CD200, CD44, CD53, CEBPA, CEBPB, CES1, CHAC1, CHI3L1, CIRBP, CIT, CLC,
CLEC3B, CNN1, COL11A1, COL1A1, COL1A2, COL6A3, CORO1A, CRABP2, CRIP1, CSF3, CTNND1, CTSG, CTSH, CTSZ, CXCL1, CXCL12, CYP1B1, DDR1, DHRS3, DKK1, DLC1, DLGAP5, DRAM1, DSG2, DSP,
DUSP6, DYNLT3, ELK3, EMP1, EPHA2, EPS8, EREG, ETS2, FABP4, FAP, FGFR3, FGG, FKBP14, FLNB, FN1, FPGS, FSCN1, FXYD3, FZD6, G0S2, GAS7, GATA6, GCHFR, GDF15, GGH,
GINS4, GLIPR1, GMFB, GPER1, GPX2, GSTT1, HAS2, HERPUD1, HLA-DQB1, HMOX1, HSPA5, IARS2, ID1, IER3, IGF1R, IGFBP6, IGSF3, IKZF1, IL1A, IL1B, IMPA1, IMPDH2, INAVA, ITGAM, JPT2,
KCNE4, KIF14, KIF18B, KIF23, KLF2, KLHL9, KYNU, LAMB3, LAT2, LIF, LIMCH1, LOX, LOXL2, LRRC15, LTA4H, LXN, LYPD1, MANF, MARCKS, MECOM, MFAP5, MGAM, MGLL, MINDY1, MLLT11,
MSL1, MYB, MYCN, MYH11, MYH2, MYL9, MYO1B, NCK1, NES, NHERF1, NLGN4X, NNMT, NOL3, NOTCH3, NPTX2, OLFM1, OLFML2A, P3H2, PDGFA, PDIA3, PHLDA1, PI3, PIK3C2B, PLAC8, PLAT,
PLK2, PLS3, PODXL, POLD4, POLE2, POSTN, PPP1R3C, PRSS23, PTGIS, PTN, PTPN12, PTX3, RAB13, RAD51C, RCAN1, RFX5, RGCC, RNASE2, RNASE3, S100A10, S100A8, SATB1, SCNN1A, SEMA3C, SEMA4D,
SERPINB2, SINHCAF, SLC27A3, SLC38A10, SLC39A14, SLC43A3, SLC7A7, SNX7, SORBS1, SOX11, SPINK1, SPINT1, SPRED2, SQOR, SRC, SRPX, STK26, STON1, STRA6, SULF1, SVIL, SYNGR3, SYNM, TARP, TCAF1,
TEK, TFF1, TICAM1, TIMP2, TIMP3, TLR4, TM4SF1, TMEM14A, TMEM45A, TNFAIP8, TNIP1, TNNT1, TNS3, TREM1, TRIM16, TSPAN8, TUBB2B, TUFT1, UCHL1, VSIG4, WASF3, XBP1, ZIC1

Down-regulated or lower (245):
ABAT, ABCF3, ABHD17A, ABHD4, ACAT2, ADCY9, AGT, AKAP9, AKT1, ALDOC, ANOS1, ANPEP, APOD, ARAP2, ARFGEF1, ARID4B, ATF5, ATG3, ATP5MC3, ATP6AP1, ATP6V0B, ATP6V1A, ATP6V1D, BAD, BBX,
BCL7C, BLCAP, BUD31, C2CD2, C2CD2L, CCDC28A, CCDC86, CDC20, CDK5, CDK7, CDKN1B, CDKN2C, CDSN, CEACAM5, CERK, CES2, CETN2, CHGB, CHIC2, CHN2, CHODL, CHST1, CIAO2B, CIAPIN1, CKS2,
CLCN3, CLDN8, CLU, CMC2, CNOT4, CNPPD1, CNPY2, COL21A1, COX8A, CPB1, CPSF4, CRTC3, CSAD, CST6, CTSO, CXCL13, CYB5R1, CYP51A1, DAPK1, DCTN3, DESI2, DLX2, DNAJA3, DPH2, E2F2,
EFHD1, EGR1, ELOVL5, EMC8, EPHA3, EXOSC4, EXPH5, EZR, F13A1, FAF1, FAU, FDFT1, FMO1, FOS, FST, GAPDH, GFOD1, GLUL, GMCL1, GMPR, GPATCH8, GPNMB, GPRASP1, GRIA2, HECTD3,
HMG20B, HMGCS1, HP, HS2ST1, HSPA8, IDO1, IFIH1, IGF1, INO80B, INSIG1, IQSEC1, ISCU, ITFG1, ITGB1BP1, JADE3, KAT6B, KCTD13, KDM7A, KLF11, KLHDC10, LANCL1, LAP3, LDHA, LEPROT, LIG1,
LIPG, LONP2, LPCAT1, LRIF1, LSM6, LSS, LY75, MAF, MAMLD1, MARK4, MCOLN1, MKRN1, MMP1, MPC1, MRPL49, MSMB, MT2A, MTR, MXD4, MYBL1, MYCBP, MYL4, NAT1, NAV2, NDUFAB1,
NEBL, NME5, NPC1, NR4A2, NVL, OSBPL8, PAGE4, PASK, PCMTD2, PCYT2, PEA15, PEX1, PEX11B, PEX6, PHF8, PHKG2, PIKFYVE, PLCB3, PLTP, POLR2J, POLR2J2, POP7, PPARG, PPIF, PPME1,
PPOX, PPP1R9A, PPP2CB, PPP2R5A, PRKAR2B, PTCH1, RAB11FIP2, RAB40B, RALGAPA1, RALGDS, RASA4, RELB, REV3L, RGS1, RGS2, RMC1, RNASET2, RNF167, RNMT, RPL39L, SAC3D1, SAP30, SCML1, SDC2, SEH1L,
SERPINA5, SEZ6L2, SLC26A3, SLC34A2, SLC35D1, SLF2, SNTB2, SNX1, SPON1, SPR, ST6GALNAC5, STK39, STX4, TATDN2, TCIM, TCTN1, TERF2IP, TESK1, TFPI2, TIMM17B, TKTL1, TMEM231, TMEM259, TMEM43, TMEM59,
TOGARAM1, TRAPPC2L, TSEN34, TXNIP, TXNL4B, UBR7, VAMP7, VWA5A, WDR19, WDR74, WDTC1, WWC3, YIPF1, ZBTB20, ZC3HAV1, ZCCHC2, ZNF318, ZNF331, ZNF83, ZNHIT1

Set: RGFP-966
